Gene set: CPC008 PC3 6H-ncgc00182390-01-10.0
Species: Homo sapiens
Database: Enrichr library LINCS L1000 Chem Pert
Set type: genes differentially expressed after treatment with a drug or compound
Resource: https://clue.io/

Up-regulated or higher (24):
- PHGDH (phosphoglycerate dehydrogenase)
- SMNDC1 (survival motor neuron domain containing 1)
- UBE2C (ubiquitin conjugating enzyme E2 C)
- LOXL1 (lysyl oxidase like 1)
- DECR2 (2,4-dienoyl-CoA reductase 2)
- C2orf68 (chromosome 2 open reading frame 68)
- MELK (maternal embryonic leucine zipper kinase)
- AKAP9 (A-kinase anchoring protein 9)
- ADH5 (alcohol dehydrogenase 5 (class III), chi polypeptide)
- ALDOB (aldolase, fructose-bisphosphate B)
- ZNF586 (zinc finger protein 586)
- HSPH1 (heat shock protein family H (Hsp110) member 1)
- KANSL1L (KAT8 regulatory NSL complex subunit 1 like)
- HADHA (hydroxyacyl-CoA dehydrogenase trifunctional multienzyme complex subunit alpha)
- SLC27A3 (solute carrier family 27 member 3)
- PTK2B (protein tyrosine kinase 2 beta)
- SMC1A (structural maintenance of chromosomes 1A)
- IGHM (immunoglobulin heavy constant mu)
- AMZ2 (archaelysin family metallopeptidase 2)
- HSP90B1 (heat shock protein 90 beta family member 1)
- CEP97 (centrosomal protein 97)
- CCL17 (C-C motif chemokine ligand 17)
- BBS4 (Bardet-Biedl syndrome 4)
- DICER1 (dicer 1, ribonuclease III)

Down-regulated or lower (28):
- HAVCR1 (hepatitis A virus cellular receptor 1)
- GFAP (glial fibrillary acidic protein)
- RECK (reversion inducing cysteine rich protein with kazal motifs)
- DTNA (dystrobrevin alpha)
- SPAG7 (sperm associated antigen 7)
- ECEL1 (endothelin converting enzyme like 1)
- NUS1P3 (NUS1 pseudogene 3)
- ETF1 (eukaryotic translation termination factor 1)
- NOS3 (nitric oxide synthase 3)
- CDK10 (cyclin dependent kinase 10)
- DYRK2 (dual specificity tyrosine phosphorylation regulated kinase 2)
- EN1 (engrailed homeobox 1)
- NPAS1 (neuronal PAS domain protein 1)
- IL22RA1 (interleukin 22 receptor subunit alpha 1)
- TOR1AIP1 (torsin 1A interacting protein 1)
- APOOL (apolipoprotein O like)
- ACOX1 (acyl-CoA oxidase 1)
- HNRNPH3 (heterogeneous nuclear ribonucleoprotein H3)
- DPT (dermatopontin)
- CTTN (cortactin)
- ARHGAP33 (Rho GTPase activating protein 33)
- NRSN2 (neurensin 2)
- ADK (adenosine kinase)
- ARHGAP35 (Rho GTPase activating protein 35)
- HBS1L (HBS1 like translational GTPase)
- ZSCAN18 (zinc finger and SCAN domain containing 18)
- NRTN (neurturin)
- BEX4 (brain expressed X-linked 4)
